Duvelisib
Homo sapiens, Harmonizome dataset DeepCoverMOA Drug Mechanisms of Action

Link: https://pubchem.ncbi.nlm.nih.gov/compound/50905713
Set type: drug perturbation
Association: gene-small molecule associations by differential expression of gene following small molecule perturbation
Measurement: protein expression by mass spectrometry

High expression (99):
- PDCD4 (programmed cell death 4)
- NR4A2 (nuclear receptor subfamily 4 group A member 2)
- AZGP1 (alpha-2-glycoprotein 1, zinc-binding)
- PABIR2 (PABIR family member 2)
- HMGCR (3-hydroxy-3-methylglutaryl-CoA reductase)
- ERBB3 (erb-b2 receptor tyrosine kinase 3)
- ABTB1 (ankyrin repeat and BTB domain containing 1)
- CTHRC1 (collagen triple helix repeat containing 1)
- CYP24A1 (cytochrome P450 family 24 subfamily A member 1)
- FDFT1 (farnesyl-diphosphate farnesyltransferase 1)
- RBL2 (RB transcriptional corepressor like 2)
- PCMTD2 (protein-L-isoaspartate (D-aspartate) O-methyltransferase domain containing 2)
- PBXIP1 (PBX homeobox interacting protein 1)
- SLC16A6 (solute carrier family 16 member 6)
- COQ8A (coenzyme Q8A)
- MT2A (metallothionein 2A)
- ANKS6 (ankyrin repeat and sterile alpha motif domain containing 6)
- HECA (HECA ribonucleoprotein granule regulator)
- IRS2 (insulin receptor substrate 2)
- SQLE (squalene epoxidase)
- H1-0 (H1.0 linker histone)
- BCL6 (BCL6 transcription repressor)
- OPTN (optineurin)
- ZNF236 (zinc finger protein 236)
- CASTOR2 (cytosolic arginine sensor for mTORC1 subunit 2)
- ULK1 (unc-51 like autophagy activating kinase 1)
- CYP2U1 (cytochrome P450 family 2 subfamily U member 1)
- DOCK11 (dedicator of cytokinesis 11)
- H6PD (hexose-6-phosphate dehydrogenase/glucose 1-dehydrogenase)
- AHNAK2 (AHNAK nucleoprotein 2)
- CALCOCO1 (calcium binding and coiled-coil domain 1)
- PCMTD1 (protein-L-isoaspartate (D-aspartate) O-methyltransferase domain containing 1)
- GRB7 (growth factor receptor bound protein 7)
- TST (thiosulfate sulfurtransferase)
- MAP2 (microtubule associated protein 2)
- ALDH3B1 (aldehyde dehydrogenase 3 family member B1)
- NR1D1 (nuclear receptor subfamily 1 group D member 1)
- PCSK9 (proprotein convertase subtilisin/kexin type 9)
- TMC4 (transmembrane channel like 4)
- TRIB1 (tribbles pseudokinase 1)
- SLC30A3 (solute carrier family 30 member 3)
- APPL2 (adaptor protein, phosphotyrosine interacting with PH domain and leucine zipper 2)
- MSRB2 (methionine sulfoxide reductase B2)
- PSMB9 (proteasome 20S subunit beta 9)
- ERG28 (ergosterol biosynthesis 28 homolog)
- PLEKHB1 (pleckstrin homology domain containing B1)
- AASS (aminoadipate-semialdehyde synthase)
- H1-10 (H1.10 linker histone)
- RTN2 (reticulon 2)
- SYNE2 (spectrin repeat containing nuclear envelope protein 2)
- DUSP6 (dual specificity phosphatase 6)
- GGACT (gamma-glutamylamine cyclotransferase)
- CARHSP1 (calcium regulated heat stable protein 1)
- TBC1D17 (TBC1 domain family member 17)
- NUDT7 (nudix hydrolase 7)
- FAM117B (family with sequence similarity 117 member B)
- VWA5B2 (von Willebrand factor A domain containing 5B2)
- IGF1R (insulin like growth factor 1 receptor)
- FN1 (fibronectin 1)
- DHTKD1 (dehydrogenase E1 and transketolase domain containing 1)
- PDK3 (pyruvate dehydrogenase kinase 3)
- TBC1D8 (TBC1 domain family member 8)
- TMBIM6 (transmembrane BAX inhibitor motif containing 6)
- WIPI1 (WD repeat domain, phosphoinositide interacting 1)
- GRN (granulin precursor)
- KLHL36 (kelch like family member 36)
- PWWP3B (PWWP domain containing 3B)
- LTBP3 (latent transforming growth factor beta binding protein 3)
- PPL (periplakin)
- MAGI1 (membrane associated guanylate kinase, WW and PDZ domain containing 1)
- FGB (fibrinogen beta chain)
- ITGA7 (integrin subunit alpha 7)
- BOK (BCL2 family apoptosis regulator BOK)
- OGFRL1 (opioid growth factor receptor like 1)
- HSD17B8 (hydroxysteroid 17-beta dehydrogenase 8)
- IDI1 (isopentenyl-diphosphate delta isomerase 1)
- SYN1 (synapsin I)
- EPM2AIP1 (EPM2A interacting protein 1)
- ACAD10 (acyl-CoA dehydrogenase family member 10)
- VPS37C (VPS37C subunit of ESCRT-I)
- CLDN3 (claudin 3)
- TMEM87B (transmembrane protein 87B)
- NUDT6 (nudix hydrolase 6)
- ELF3 (E74 like ETS transcription factor 3)
- ELF1 (E74 like ETS transcription factor 1)
- GNE (glucosamine (UDP-N-acetyl)-2-epimerase/N-acetylmannosamine kinase)
- ZNF226 (zinc finger protein 226)
- PDK2 (pyruvate dehydrogenase kinase 2)
- E2F1 (E2F transcription factor 1)
- ALDH6A1 (aldehyde dehydrogenase 6 family member A1)
- PXYLP1 (2-phosphoxylose phosphatase 1)
- DNAH5 (dynein axonemal heavy chain 5)
- NDRG1 (N-myc downstream regulated 1)
- TCF7L2 (transcription factor 7 like 2)
- STMN1 (stathmin 1)
- MOSPD1 (motile sperm domain containing 1)
- TMEM263 (transmembrane protein 263)
- GALNT11 (polypeptide N-acetylgalactosaminyltransferase 11)
- CNTNAP3 (contactin associated protein family member 3)

Low expression (99):
MYO15B, HECW2, KMT2B, TEN1, AKR1C2, MCOLN2, KLHL23, ATXN7L2, CCDC73, STC2, E2F8, AEN, PHLDB3, SESN1, DHRS4L1, EED, F3, SESN2, SLC7A11, DCBLD1, MYH15, SEMA7A, TRIB3, PLD6, ANKRD13D,
PSAT1, AASDH, SLC7A5, GLI4, TRIM16, DNPH1, BHLHA15, PBX3, MAGEA2, UPP1, SYTL3, HOXB9, LAGE3, CCNB1, SHCBP1, PLK1, CDC20, ZNF503, DES, FMNL3, ZNF263, DEPDC7, SLC1A4, RNF19B, ZRANB1,
SLC1A5, GPT2, CDKN3, RCOR1, BTBD10, MAGEA12, SLC3A2, SPRTN, WNT10B, ZUP1, TNFRSF10A, BLOC1S2, KNSTRN, GRB10, SPATA7, ASNS, SLC7A6, CDC42EP3, TESC, ZFP36L1, CPA4, ABHD17C, SMTN, PPP3CC, MICA,
KLF4, ARHGAP19, SPEG, TPM4, SOCS2, PYROXD1, PTPDC1, OSGIN1, ENO1, IPPK, PRKRIP1, POLH, ARID5B, RAET1G, FOXO3, SLC6A8, EIF1AD, PRR11, KIF2C, NFE2L1, BAIAP2, CENPE, KPNA5, KANK1
